Gene list: CPC010 HCC515 6H-8-{[2-oxo-2-(1-pyrrolidinyl)ethyl]thio}quinoline-10.0
Species: Homo sapiens
Database: Enrichr library LINCS L1000 Chem Pert
Set type: genes differentially expressed after treatment with a drug or compound
Resource: https://clue.io/

Up-regulated or higher (46):
CRB1 EPS15 BSPRY EHD2 EPS8 VAMP2 NPBWR2 CUL4B ZNF287 MELK PWP1 FOXG1 RNF34 LINC00115 FOXJ3 CAPN10 PMPCA NXT1 PNLIPRP2 BCAT2 YWHAE IGHM CAPRIN1 CAPNS1 INVS
ITGB3 ARHGAP25 NR2F6 TRPM3 BAD ST3GAL6 ATXN2L PROM1 ADAM22 PTK2B ZNF586 GCLC FAM120A RARB GJB5 DICER1 CFAP68 PMP22 CD7 HSPH1 PHGDH

Down-regulated or lower (22):
ABCD3 ACOT9 AMPH ANXA11 ARSD BPIFA1 CAPN6 CASC3 CDC14B CTRB2 DRAM1 ENPP1 HAVCR1 ITIH4 LOC100507009 PIK3R3 PLEKHH3 PPP1R12B PTPRC TEAD3 USP22 YRDC
